glutamine GSE26370 mcf7:327
Homo sapiens, Enrichr library MCF7 Perturbations from GEO

Study: GSE26370
Set type: genes differentially expressed in MCF7 cells after a perturbation
Resource: http://www.ncbi.nlm.nih.gov/geo/

Up-regulated or higher (323):
ABCB9, ABCG2, ABLIM3, ACAT2, ACLY, ACO1, ACSL1, ACSS3, ACTG2, ADAP2, ADGRE5, ADM, AKR1B1, ALDH1A3, ALOX15, ANXA1, ANXA3, ANXA6, APPL2, ARHGAP12, ARHGAP29, ARL4A, ARL4C, ASB9, ASCC1,
ATP8B1, AXL, BBS7, BHLHE40, BLNK, BMAL2, C1S, C9orf40, CAMK1, CAMK4, CAMTA1, CARD8, CCDC69, CCZ1B, CD59, CD99, CDH3, CEL, CEMIP2, CEP170, CHST15, CLDN9, CLIC3, COCH, COL4A5,
COL5A1, CORO1A, CRABP2, CRYBG1, CSGALNACT1, CST6, CTNNAL1, CTNND2, CTSV, CXCL1, CXCL14, CYP1A1, CYP51A1, DAPP1, DBN1, DDIT4, DDX43, DEGS1, DENND1B, DGKD, DHCR7, DIPK1A, DNM3, DRAM1, DUSP10,
DUSP5, DZIP3, EDC3, EFEMP1, EFHD1, ELOVL6, ENOX1, EPB41L5, EPHA4, FADS1, FAM110B, FAM117A, FBN2, FBXO22, FDFT1, FDPS, FDX1, FERRY3, FJX1, FKBP1B, FRS3, FSCN1, FURIN, GALNT10, GALNT14,
GALNT6, GDPD3, GMFG, GNA15, GOLGA4, GOLGA6L5P, GPATCH2, GPR39, GPX3, GRAMD2B, GRB14, GRHL2, GUCY1B2, GULP1, GUSBP3, H1-2, H2AC16, H2AC17, H2BC4, H3C2, HCAR3, HECTD3, HMGA2, HMGCR, HMGCS1,
HMOX1, HRH1, HSD17B7, HTRA1, IDI1, IGF2BP2, IGF2R, IL17B, IL1R1, IL32, INHBB, INPP4B, INSIG1, KAT2B, KIF3C, KLHL29, KLHL7, KRT17, KYNU, LARP6, LDLR, LGALSL, LIF, LIMD2, LNPEP,
LOC100509764, LONRF3, LPIN1, LRP8, LSS, LYN, LYPD1, MAGEA2B, MAOB, MBNL3, MCOLN3, MCPH1, MGAT4A, MGLL, MICA, MIR22HG, MLLT11, MMD, MORC3, MPC1, MRPS11, MSMO1, MSN, MVD, MXRA7,
MYL7, MYL9, MYO1B, N4BP3, NAPG, NBEA, NBPF20, NDRG4, NEU1, NME4, NSDHL, NT5E, NUAK1, OAT, OR7A17, OR7E14P, OSMR, P2RY2, PAQR6, PCDH8, PCYOX1, PDIA3, PDLIM7, PGAP6, PIK3C2B,
PIK3R3, PINK1, PKD2, PLA2G12A, PLK2, PLS3, PMEPA1, PPP1R3C, PROS1, PRR5-ARHGAP8, PRSS16, PRSS3P2, PRSS8, PSCA, PSG5, PTER, PTPN13, PTPRM, PXDN, PYGL, QPRT, RAB26, RAB8B, RASA4, RASGRP1,
RASSF2, RB1, RBL1, RCOR3, RDH11, RDX, REEP1, RELB, RGS16, RGS20, RHOB, RHOBTB2, RIN2, ROBO3, RPGR, RPRM, RTP4, RUFY2, RUNDC3B, S100A12, S100A8, S100A9, SC5D, SCD, SCN1B,
SERPINI2, SETBP1, SGMS1, SH3BGRL, SH3BP4, SLC12A2, SLC12A5, SLC16A4, SLC22A4, SLC25A1, SLC25A10, SLC2A4, SLC2A6, SLC30A6, SLC38A6, SLCO4C1, SMYD2, SND1-IT1, SOAT1, SPP2, SQLE, STAG3L1, STON1, SYNPO, TAF13,
TAF2, TAGLN, TAGLN2, TBX3, TCF15, TEAD1, TENT5A, TESC, TEX11, THBD, TIMP2, TLR4, TMEM131L, TMEM158, TNFRSF12A, TNFSF10, TNS3, TOX3, TPST1, TPTE, TRAF5, TRIM62, TRPS1, TTLL7, TUBA1A,
TUBB6, TUBG2, UBL3, UGT1A10, UGT1A4, UNC13A, VAX2, VPREB3, VTCN1, WIPI1, WNT5B, XAGE1B, ZBED2, ZBTB6, ZNF208, ZNF222, ZNF223, ZNF226, ZNF254, ZNF430, ZNF532, ZNF625, ZRSR2P1

Down-regulated or lower (277):
STAC, ATF4, KLK6, IRS2, ID1, HLA-DRA, PSAT1, NPY1R, SLC2A14, TMEM151B, H1-10, MBTPS2, HLX, LINC00312, MT2A, PCBP1, DDX25, TMBIM1, LCN2, KLK11, DSCAM, PADI2, PMAIP1, CLDN17, MRAS,
CFH, PRKAB2, F2, NBL1, RBMS3, HPGDS, CST5, CALCR, WRNIP1, PCOTH, MLPH, LETMD1, KRT13, SOX3, PRSS23, LMO3, SERPINA3, TRPC6, GADD45B, CD70, KRTAP5-8, XAF1, ITIH2, ABCC4, SLC22A14,
H2AJ, PCK2, SYBU, IGFBP5, EPHX3, GOLM1, MAPK10, DYRK3, SHH, YARS1, EFNB1, STXBP6, FEV, XYLT1, HOXC10, OAS1, PHGDH, TSPAN1, GPR27, RAB31, RET, ABHD2, UBE2C, PDZK1, IFI6,
RAB30, PCDH17, GALNT4, MUC5AC, JMJD4, HDAC11, INSL3, TESMIN, ADTRP, PLAAT1, ADAM2, WDR4, HMGCS2, ADGRB2, C3orf36, ARSJ, BATF3, KCNN1, RORC, TUBBP5, SGK1, ADCY1, SELL, GREB1, DHRS3,
RUBCNL, ZNF165, FAXDC2, NR5A2, EIF2S2, CMAHP, CTSD, MYO16, AKAP12, MAPT, PHKG1, ADD3, BOLA1, UGT2B28, HPGD, ASIP, IL12RB1, CD82, SLC6A3, TOB2, SCUBE2, HS3ST3A1, EGR3, CDCP1, SLC3A2,
CXCL12, AOX1, PDCD1LG2, EFNA2, NNMT, RFX1, MROH7, EDA2R, GFRA1, CTRB2, DDIT3, PRSS1, IGFBP4, GYPC, GSTP1, ARHGAP11A, SELENOP, PLCL1, KRT15, TRDMT1, IFIT2, SHMT2, SPOCK1, CELSR2, ASNS,
MITF, SLC26A2, KCTD12, INO80D, KLF4, MSMB, MID1, UBD, XBP1, DIRAS2, SEMA7A, SNX29, LBH, IL3RA, PRB3, PLAG1, SOX9, RHBG, MYB, ARHGEF40, IFITM1, SGK3, ACTR1B, NOP53, TMPRSS6,
SSTR4, SLC1A5, MYLK, IL15RA, GPX2, KCTD15, NCAN, RAMP3, NDRG1, PPFIA4, ACP3, NIPAL2, DRP2, LINC00588, FCGBP, EPB41L4A-AS2, MEIS1, CREB3L1, IGSF1, RNASE4, DEPTOR, LOC100293160, UGT2B15, MEFV, DYSF,
TMEM164, TFF2, LOC652147, COL21A1, ENTPD3, ASB13, PPP1R37, IFI27, PYCR1, ME3, SCN10A, ID2, CNTFR, GNA14, FBP2, NDNF, PSG7, LY6G6C, FBLN2, TBXAS1, TFF1, PCDHA6, BTN3A2, ZNRF4, ZNF473,
PGR, MYC, NAB2, MGP, PIM1, BICDL1, MT1E, HEY2, SEC14L5, SNHG32, CD27, PARP12, STMN4, RASIP1, CCN5, SERPINA5, MTHFD2, SLC1A2, MUC5B, ELAPOR1, P3H2, NME5, SLC67A1-AS, EGR1, NKX2-8,
CCIN, LINC00115, FBXW4P1, ATRNL1, RGS2, DDX6, GPR15, PTPRH, SLC7A5, FOXC1, NKX2-5, HOXC11, GEM, ATF3, FOS, GJA1, SULF1, IGFBP6, TH, ASPM, TXNIP, HCLS1, CLGN, PPM1E, CHRND,
KLK10, TFF3
